BB-74-RX30_0.1uM
Homo sapiens, Harmonizome dataset NIBR DRUG-seq U2OS MoA Box Gene Expression Profiles

Dose=0.1uM, N-[(5S)-6-[(2S)-2-[5-(4-fluorobenzoyl)pyridin-3-yl]pyrrolidin-1-yl]-5-[[(2S)-2-(methylamino)propanoyl]amino]-6-oxohexyl]-4-[4-[[(5S)-6-[(2S)-2-[5-(4-fluorobenzoyl)pyridin-3-yl]pyrrolidin-1-yl]-5-[[(2S)-2-(methylamino)propanoyl]amino]-6-oxohexyl]carbamoyl]phenyl]benzamide, Inhibitor of Apoptosis Proteins (IAP) Inhibitors targeting BIRC2 (Novartis, 53353531)

Link: https://pubchem.ncbi.nlm.nih.gov/compound/53353531
Set type: drug perturbation
Association: gene-drug perturbation associations by differential expression of gene following drug perturbation
Measurement: gene expression by RNA-seq

Increased expression (136):
PFN1, SNRPB, SRMS, BOP1, PPDPF, MAPK12, GAPDH, RHOG, GRINA, ENAM, LSM7, TUBB, ADRM1, EIF5AL1, PEF1, HMGA1, IPO4, EFHD2, SLC3A2, EIF6, BCAR1, COX8A, POLR2I, PDLIM4, RUVBL1,
HLA-E, TRAF1, CDC37, WDR46, DTYMK, EIF4EBP1, SNRPA, CAVIN1, MMP9, IL32, COPZ1, ATOX1, MTLN, IMPDH2, IDH3G, TMEM147, MRPL12, COTL1, PRPF19, NOL12, PPP4C, TRAPPC1, LAS1L, DPH2, NHP2,
BIRC3, NFKBIE, TBCB, UBA1, CDC20, UBE2C, SH3BGRL3, ZNF592, NIBAN2, ABHD14A-ACY1, PKMYT1, TPM2, MAPKAPK3, MAP7D1, HSD17B10, ZNRD2, KRT17, CCT7, PTRH1, INHBA, UBXN1, RRP7A, PUS1, MT2A, AP2S1,
PRELID1, RPS15, PFDN2, GPS1, TINAGL1, THOC6, MLF2, COMT, TIMM50, HSPBP1, SLC39A3, RRP1B, RPL15, C8orf33, CST3, LAYN, MRPS11, MRPL4, PLXNB2, SDC4, NAA10, ATP5F1D, CLTB, BUD31, EIF3C,
CSNK1E, NFKBIB, NOC2L, NSFL1C, CD320, TMEM132A, VPS28, NTMT1, PSMD3, MTCH1, TRIM47, SEC61A1, CCDC137, LMNA, RANGAP1, GALE, CENPB, TOMM40, DDX56, PPIE, BEST4, EIF3B, HSP90AB1, CLPP, NSMCE1,
YIF1A, LPCAT4, TSPAN4, TIMP1, RNF126, NOL6, FAM174C, SCO2, UCK2, PI4KB, TMEM238

Decreased expression (233):
RPS12, TPM1, IGFBP7, RPS17, SNAPIN, TMSB4X, RPS4X, CFAP20, MAPK9, ATP6AP1, SMIM29, CDC23, PCLO, RAI1, EEF1A1, PLS3, IGFBP5, TPT1, CLPTM1L, RPL12, PKIB, PRAME, GGH, ID3, S100A10,
ID1, PDIA6, SLC38A2, RPL5, SERPINE2, RHOBTB3, BEX3, SPARC, AKIP1, HMGB2, PCLAF, COA3, CXCL14, TMED10, RPS8, GUF1, NPC2, KDM5B, MAGED1, TMSB10, B4GALT4, MRFAP1, TMEM33, STAG2, MPHOSPH6,
ECI2, RPL27A, NRBF2, RPL11, CNN3, ST20-MTHFS, VDAC3, INSIG2, TMCC2, CABLES2, PFN2, TIAM2, FTH1, CHKB, INPP4B, LARP4, PPA1, CAPZA1, GLS2, DLGAP5, GTF3C6, EDIL3, MAF, ZCCHC17, UQCRQ,
HINT1, RPL3, NENF, PDIA4, ARHGAP29, CAV1, EEF1D, CCDC142, IRF2BP2, SKIL, SSC4D, SRSF3, BET1, RPL7, MRPS6, HAPLN1, DHRS2, NMU, DYNLL1, WDR26, ZXDB, DAND5, CHMP1B, IFI27L1, WDFY3,
KRT14, NACA, SGCB, PGK1, MPC1, RBP1, UQCRH, SEPTIN3, NPC1, NDUFS3, ITGB1BP1, DCAF5, STMN1, MAGEA3, CLIC3, RAPGEF2, RPL9, ATG2A, HTATIP2, C8orf76, EIF4A2, DEMA1, SSBP2, TAF7, ZNF33B,
GCLM, RTCB, GLIPR2, TGFB2, FOLR2, AP3S1, MND1, CBL, AADAT, NREP, GYG1, RPL23A, TMEM165, PINK1, BLOC1S5, SCPEP1, PDCL, RWDD2B, TCP11L1, NBEAL1, HAT1, PSMA1, TCF19, GNAS, ZFR,
WDR33, UBR5, CNOT7, IER3IP1, IGBP1, TANK, DIS3L, PRPSAP2, DNAJB2, GLT8D1, PEPD, C5orf46, OLA1, REEP5, MN1, EPHB4, HSCB, SUN3, CALU, RPA3, MPPE1, RPL34, XAGE1A, E2F7, VMP1,
HECA, TOMM7, LLPH, CITED2, STX8, UQCR10, ATP1B3, JPT1, WNT11, RPS20, C18orf32, CFH, MFAP3L, SLC66A3, CDK2AP1, KIAA1671, TOP2A, BPTF, LAMTOR5, USP6NL, CALML4, PREX1, PRDX3, TXNDC9, UBE4B,
TUBA1A, CT45A5, ZNF200, MPC2, TRNT1, AMOTL2, SKA2, VLDLR, SUGT1, NUDT11, ITGAE, TAF9, DIP2B, PHYH, TUBD1, SLC25A3, RNF103-CHMP3, NDUFA6, APLP2, ANAPC16, DHRS7, GINS2, FAT1, P4HA2, ZNF507,
ATRAID, XPO1, NUDT18, PON2, KNSTRN, TYMS, NEK2, BTBD1
